Organism: Homo sapiens
Source: Harmonizome dataset CMAP Signatures of Differentially Expressed Genes for Small Molecules
Set type: small molecule perturbation
Association: gene-small molecule associations by differential expression of gene following small molecule perturbation
Measurement: gene expression by microarray

Increased expression (99):
- FCMR (Fc mu receptor)
- TNFAIP3 (TNF alpha induced protein 3)
- PHLDA1 (pleckstrin homology like domain family A member 1)
- CNOT9 (CCR4-NOT transcription complex subunit 9)
- JUND (JunD proto-oncogene, AP-1 transcription factor subunit)
- DOK4 (docking protein 4)
- PLAGL1 (PLAG1 like zinc finger 1)
- KRT17 (keratin 17)
- TUBA3C (tubulin alpha 3c)
- CACNA1H (calcium voltage-gated channel subunit alpha1 H)
- CDK12 (cyclin dependent kinase 12)
- WDR55 (WD repeat domain 55)
- MYBL1 (MYB proto-oncogene like 1)
- BCL6 (BCL6 transcription repressor)
- AGFG1 (ArfGAP with FG repeats 1)
- XRCC2 (X-ray repair cross complementing 2)
- DEF6 (DEF6 guanine nucleotide exchange factor)
- PTGES (prostaglandin E synthase)
- RBM19 (RNA binding motif protein 19)
- IKBKG (inhibitor of nuclear factor kappa B kinase regulatory subunit gamma)
- VEGFA (vascular endothelial growth factor A)
- STAG3L1 (STAG3 cohesin complex component like 1 (pseudogene))
- ITGA2 (integrin subunit alpha 2)
- MAFF (MAF bZIP transcription factor F)
- MCM3AP (minichromosome maintenance complex component 3 associated protein)
- ZKSCAN5 (zinc finger with KRAB and SCAN domains 5)
- RNFT1 (ring finger protein, transmembrane 1)
- TMPRSS6 (transmembrane serine protease 6)
- LDLRAD4 (low density lipoprotein receptor class A domain containing 4)
- PBXIP1 (PBX homeobox interacting protein 1)
- ALDOB (aldolase, fructose-bisphosphate B)
- APBA2 (amyloid beta precursor protein binding family A member 2)
- VASH1 (vasohibin 1)
- ELP6 (elongator acetyltransferase complex subunit 6)
- MID1 (midline 1)
- A4GALT (alpha 1,4-galactosyltransferase (P1PK blood group))
- INHBE (inhibin subunit beta E)
- SLC6A6 (solute carrier family 6 member 6)
- AFDN (afadin, adherens junction formation factor)
- MTCP1 (mature T cell proliferation 1)
- PRB1 (proline rich protein BstNI subfamily 1)
- KYAT1 (kynurenine aminotransferase 1)
- KCNH2 (potassium voltage-gated channel subfamily H member 2)
- FFAR2 (free fatty acid receptor 2)
- NDUFA2 (NADH:ubiquinone oxidoreductase subunit A2)
- SOX3 (SRY-box transcription factor 3)
- ARHGEF6 (Rac/Cdc42 guanine nucleotide exchange factor 6)
- IDS (iduronate 2-sulfatase)
- MYO9B (myosin IXB)
- LOXL2 (lysyl oxidase like 2)
- HOXA6 (homeobox A6)
- RALGAPA1 (Ral GTPase activating protein catalytic subunit alpha 1)
- TANC2 (tetratricopeptide repeat, ankyrin repeat and coiled-coil containing 2)
- E2F5 (E2F transcription factor 5)
- DST (dystonin)
- SLN (sarcolipin)
- TMPRSS3 (transmembrane serine protease 3)
- NF1 (neurofibromin 1)
- SCAI (suppressor of cancer cell invasion)
- SLC7A1 (solute carrier family 7 member 1)
- ALOX12P2 (arachidonate 12-lipoxygenase pseudogene 2)
- KLHL22 (kelch like family member 22)
- ATM (ATM serine/threonine kinase)
- RAD52 (RAD52 DNA repair protein)
- SYBU (syntabulin)
- PEX26 (peroxisomal biogenesis factor 26)
- SMAD3 (SMAD family member 3)
- ZNF419 (zinc finger protein 419)
- CFLAR (CASP8 and FADD like apoptosis regulator)
- ZNF695 (zinc finger protein 695)
- ATP6V1C1 (ATPase H+ transporting V1 subunit C1)
- CGA (glycoprotein hormones, alpha polypeptide)
- LOC157562
- GNL3L (G protein nucleolar 3 like)
- ABCC3 (ATP binding cassette subfamily C member 3)
- INPP1 (inositol polyphosphate-1-phosphatase)
- INPP5B (inositol polyphosphate-5-phosphatase B)
- RALGPS2 (Ral GEF with PH domain and SH3 binding motif 2)
- EGR3 (early growth response 3)
- TCP10L3 (t-complex 10 like 3 (pseudogene))
- ZNF137P (zinc finger protein 137, pseudogene)
- PMAIP1 (phorbol-12-myristate-13-acetate-induced protein 1)
- DMXL2 (Dmx like 2)
- ZNF652 (zinc finger protein 652)
- SGK1 (serum/glucocorticoid regulated kinase 1)
- CTNNA1 (catenin alpha 1)
- TEX14 (testis expressed 14, intercellular bridge forming factor)
- EMID1 (EMI domain containing 1)
- GINS4 (GINS complex subunit 4)
- NFKBIB (NFKB inhibitor beta)
- SPOCK2 (SPARC (osteonectin), cwcv and kazal like domains proteoglycan 2)
- PLXNB3 (plexin B3)
- TLR2 (toll like receptor 2)
- CLEC11A (C-type lectin domain containing 11A)
- KLF9 (KLF transcription factor 9)
- CERS4 (ceramide synthase 4)
- SLC29A1 (solute carrier family 29 member 1 (Augustine blood group))
- S100A2 (S100 calcium binding protein A2)
- HFE (homeostatic iron regulator)

Decreased expression (98):
- TBC1D19 (TBC1 domain family member 19)
- DNAJC24 (DnaJ heat shock protein family (Hsp40) member C24)
- ZNF768 (zinc finger protein 768)
- ANKRD28 (ankyrin repeat domain 28)
- KIAA0513 (KIAA0513)
- TESK2 (testis associated actin remodelling kinase 2)
- LZTS3 (leucine zipper tumor suppressor family member 3)
- CORO2A (coronin 2A)
- GNAZ (G protein subunit alpha z)
- TRAPPC14 (trafficking protein particle complex subunit 14)
- PCSK1N (proprotein convertase subtilisin/kexin type 1 inhibitor)
- P3H1 (prolyl 3-hydroxylase 1)
- KIAA0319L (KIAA0319 like)
- NUDT6 (nudix hydrolase 6)
- SYNC (syncoilin, intermediate filament protein)
- INSIG2 (insulin induced gene 2)
- ERCC6 (ERCC excision repair 6, chromatin remodeling factor)
- MXD3 (MAX dimerization protein 3)
- ZNF816 (zinc finger protein 816)
- LIN7B (lin-7 cell polarity scaffold B)
- CLGN (calmegin)
- TMEM183A (transmembrane protein 183A)
- ZNF227 (zinc finger protein 227)
- ZBTB22 (zinc finger and BTB domain containing 22)
- SGCG (sarcoglycan gamma)
- IPO8 (importin 8)
- TMEM242 (transmembrane protein 242)
- CPSF7 (cleavage and polyadenylation specific factor 7)
- PACS1 (phosphofurin acidic cluster sorting protein 1)
- PHEX (phosphate regulating endopeptidase X-linked)
- CORT (cortistatin)
- CDKN2C (cyclin dependent kinase inhibitor 2C)
- TMEM39B (transmembrane protein 39B)
- EFNA1 (ephrin A1)
- DNAL4 (dynein axonemal light chain 4)
- LRP5L (LDL receptor related protein 5 like (pseudogene))
- CLBA1 (clathrin binding box of aftiphilin containing 1)
- SLC44A1 (solute carrier family 44 member 1)
- GPATCH2L (G-patch domain containing 2 like)
- MAFB (MAF bZIP transcription factor B)
- DMTN (dematin actin binding protein)
- CCDC186 (coiled-coil domain containing 186)
- RAB3D (RAB3D, member RAS oncogene family)
- YY2 (YY2 transcription factor)
- MANBA (mannosidase beta)
- PHC1 (polyhomeotic homolog 1)
- PLEKHB1 (pleckstrin homology domain containing B1)
- CAPG (capping actin protein, gelsolin like)
- CNNM1 (cyclin and CBS domain divalent metal cation transport mediator 1)
- TRAIP (TRAF interacting protein)
- CLUHP3 (CLUH pseudogene 3)
- EFHD2 (EF-hand domain family member D2)
- SLC47A1 (solute carrier family 47 member 1)
- CCDC25 (coiled-coil domain containing 25)
- MAP4K2 (mitogen-activated protein kinase kinase kinase kinase 2)
- LGALS3BP (galectin 3 binding protein)
- SLC31A2 (solute carrier family 31 member 2)
- USB1 (U6 snRNA biogenesis phosphodiesterase 1)
- EFNA3 (ephrin A3)
- IFT140 (intraflagellar transport 140)
- RIN2 (Ras and Rab interactor 2)
- CDKL3 (cyclin dependent kinase like 3)
- VPS39 (VPS39 subunit of HOPS complex)
- CRY2 (cryptochrome circadian regulator 2)
- CNNM4 (cyclin and CBS domain divalent metal cation transport mediator 4)
- WDR33 (WD repeat domain 33)
- PODXL2 (podocalyxin like 2)
- RRAGB (Ras related GTP binding B)
- POLL (DNA polymerase lambda)
- ZNF248 (zinc finger protein 248)
- SCUBE2 (signal peptide, CUB domain and EGF like domain containing 2)
- CAPN15 (calpain 15)
- RPH3AL (rabphilin 3A like (without C2 domains))
- KLK5 (kallikrein related peptidase 5)
- LPXN (leupaxin)
- CPPED1 (calcineurin like phosphoesterase domain containing 1)
- CDK20 (cyclin dependent kinase 20)
- TINF2 (TERF1 interacting nuclear factor 2)
- TGFB3 (transforming growth factor beta 3)
- LZTFL1 (leucine zipper transcription factor like 1)
- VEGFC (vascular endothelial growth factor C)
- ZBTB39 (zinc finger and BTB domain containing 39)
- MB (myoglobin)
- SLC26A6 (solute carrier family 26 member 6)
- ATG16L1 (autophagy related 16 like 1)
- ZNF350 (zinc finger protein 350)
- SLC4A8 (solute carrier family 4 member 8)
- H3C2 (H3 clustered histone 2)
- FSD1 (fibronectin type III and SPRY domain containing 1)
- KBTBD11 (kelch repeat and BTB domain containing 11)
- PLCXD1 (phosphatidylinositol specific phospholipase C X domain containing 1)
- RPGR (retinitis pigmentosa GTPase regulator)
- H2AC18 (H2A clustered histone 18)
- GIT1 (GIT ArfGAP 1)
- PIK3R2 (phosphoinositide-3-kinase regulatory subunit 2)
- KLHL21 (kelch like family member 21)
- MAST3 (microtubule associated serine/threonine kinase 3)
- RNF170 (ring finger protein 170)

Gene set: pregnenolone-2856
